Organism: Mus musculus
Source: Enrichr library RNAseq Automatic GEO Signatures Mouse
Set type: genes differentially expressed between conditions of a GEO RNA-seq study

Up-regulated or higher (250):
Prss22, Crlf3, Iqgap2, Zfp462, Utp11, Tgfa, Epn2, Spred3, Tspan13, Adam22, Ccdc43, Ghr, Errfi1, Zfp518a, Brip1, Dennd11, Klra4, Mex3a, Slc16a3, Ugcg, Styx-ps, Atp6v0e2, Fndc3a, Ints2, Itga3,
Map3k12, Flt1, Tor4a, Apbb1ip, Tcf20, Acsl4, Hmga2, Bptf, Ptbp3, Etv5, Vma12, Ddi2, Tcim, Slc14a1, Dmxl1, Zfp52, Rnf43, Abcb1a, Syt14, Inpp4b, Styk1, Ccnc, Adarb1, Lamb1, Gdpd5,
Ptprn, Slc46a1, Spop, Apaf1, Dcp2, Tmem51, Pde5a, Lrp8, Lrrcc1, Pdgfb, Abcb1b, Mgat3, Fnbp1l, Ca2, Prxl2a, Zfp292, P2ry1, Luc7l3, Ttc21b, Ska2, Slc12a2, Dhx8, Spata6, Bmp8b, Map9,
Dnajc22, Amot, Arhgef3, Rif1, Mga, Eeig2, Nbr1, Dusp9, Rsbn1, Stxbp4, Atp10d, Lif, Akt3, Frmd4a, Cdc6, Cystm1, Mfsd2a, Lcor, Bex1, Cbx1, Cttnbp2nl, Wsb1, Gjc1, Rbpms, Cav2,
Rlf, Phlda2, Cldn6, Ift74, Siae, Pde3b, Col27a1, Slc35g2, Tom1l1, Smurf2, Tspan2, Pcdh7, Spag9, Ralgapa2, Lin28b, Pim3, Casp3, Dsg2, Dgke, Tcea1-ps1, Tmem74, Itgb1, Pced1b, Golm1, Rap1gap,
Hycc2, Tdrkh, Gdpd1, Acan, Adipor2, Skil, Rock2, Rps6ka6, Lrch2, Mtcl3, Elovl4, Fut4, Enpp1, Acvr1b, Cep95, Appbp2, Sdr39u1, Plch1, Ezr, Crip2, Cenpv, Kcnf1, Slc9a2, Nlk, Piezo2,
Ipo7, Top2a, Acsl6, Card10, Add2, Adgrg6, Ints8, Hook1, Tnfaip3, Utp14b, Tnfrsf9, Atad5, Etv1, Col18a1, Camk2n1, Plcd3, Acsl3, Reln, Cxadr, Igf2bp3, Eme1, Tnfsf9, Tmem47, Nipsnap1, E2f5,
Krt20, Fblim1, Pitpnc1, Igf2bp2, Melk, Dlx3, Hmga1, Padi2, Bltp2, Paox, Dusp6, Pcdhga10, Plagl2, Emb, Gm43064, Zdhhc21, Rictor, Ptpn22, Elavl2, Cflar, Tbc1d9, Tnfsf11, Ern1, Igsf9, Pip5k1b,
Itgb4, Elapor2, Brca1, Map3k2, Trbc2, Wnt7b, Cdk17, Rap2b, Fermt1, Hap1, Ap1s3, Lgr6, Tigit, Cdc27, Neurl1a, Gap43, Rad54b, Efhd2, Limd2, Hmg20a, Myo5c, Tes, Rnf38, Fgfr1, Krt19,
Ppl, Banp, S100pbp, Sh3bgrl2, Thoc2, Igfbp3, Suco, Nova1, Usp32, Cxxc5, Slco4a1, Ralgps2, Gm10132, Etv4, Suz12, Mtmr7, Mapk11, Nes, Xtbd1, Amigo2, Etnk1, Glrp1, Dhx40, Adam8, Tenm3

Down-regulated or lower (250):
AA986860, Abcc12, Abcg2, Acaa2, Acadvl, Adamts15, Adamts2, Aebp1, Akr1b1, Akr1b8, Aldh3a1, Alyreffm3, Amdhd2, Angptl2, Angptl4, Anxa11, Ap2m1, Ap2m1-ps, Arg1, Arl2bp, Arsb, Ass1, Atf5, Atoh8, Atp11a,
Atp1b1, Atp2b4, Atp6ap1, Atp6v0a1, Atp6v0d1, Avpr1a, BC022687, BC147527, Casz1, Cat, Ccdc80, Ccn4, Cdkn1a, Cemip, Cgref1, Chp1, Chrdl1, Chst12, Clic5, Cluh, Cobll1, Col1a1, Col6a1, Col6a2, Comt,
Cox6a2, Cpne2, Cpt1a, Creb3l1, Creg1, Cryab, Cux1, Cxcl12, Cyp1b1, Cyp26b1, Dchs2, Ddrgk1, Depdc7, Dll1, Dok7, Dtnbp1, Dusp8, Ech1, Ehd3, Eif1ad16, Elmo1, Emilin1, Epb41l1, Epdr1, Esd,
Evc, F11r, Fads3, Fam167a, Fgfr3, Fhl1, Fosl2, Foxc1, Foxq1, Foxred2, Fscn1, Fstl1, Fth1, Gabarap, Gabarapl1, Galnt10, Gata4, Ghitm, Gm10406, Gm13057, Gm21036, Gm5117, Gm5559, Gm6311, Gm6644,
Gm6902, Gm9121, Gmds, Gsta1, Gsta4, Gsta5, Gsto1, Gstp2, Gxylt2, H1f2, H2bc4, Hip1, Hmox1, Hr, Hspb6, Id4, Ipo13, Itpk1, Jade1, Kat2b-ps, Kcnk3, Mpp1, Kifc3, Klhl30, Krt14,
Krt80, Lamb2, Lctl, Lgals3bp, Lpl, Lrrc39, Ltbr, Lypd6, Mafb, Maoa, Map2k3, Mocs1, Mtus2, Mvk, Myh10, Naaa, Ndp, Ndrg1, Ngf, Nid1, Nr4a3, Nrep, Nrp1, Optn, P2rx3,
P4ha3, Palld, Papss2, Pcx, Pdgfc, Pdgfrb, Pdzrn3, Pebp1, Peli2, Pgrmc2, Phlda3, Phospho1, Pik3r1, Pkp1, Plekhf1, Plin4, Plk2, Pmm1, Pparg, Ppm1h, Pramel21, Pramel40, Pramel49, Prkag3, Prl2c2,
Prrx1, Prss23, Ptgs1, Rassf2, Rcan1, Rfng, Rnasek, Rnd3, Rpl28-ps1, Rps15, Rps2-ps6, S100a4, S1pr3, Sat1, Scarb2, Scrn1, Sec24d, Septin11, Serpinb1a, Serpinb6b, Serpinb9, Serpinb9b, Serpinb9e, Serpinb9g, Serpine1,
Serpinf1, Sfrp2, Sh3rf2, Sipa1l2, Slc12a7, Slc19a1, Slc25a20, Slc48a1, Slc6a8, Smad9, Smarcd3, Smpd1, Sorcs2, Xdh, Sord, Sox6, Sp110, Sparc, Sprr2a2, Sprr2a3, St3gal2, Stat3, Sulf2, Tagln2, Tex264, Tgfb2,
Timp3, Tmem109, Tmem72, Tnc, Tnfrsf21, Tom1, Tom1l2, Trappc9, Trip6, Tsku, Ttyh2, Uap1l1, Ubl4a, Ugt1a6a, Usp17lc, Vamp5, Vasn, Vdac1, Vgll3, Wnt4, Zcchc24, Zfp703, Zscan4b, Zscan4f

Gene set: Survival Pancreatic Lacking Kras GSE71876 1
Study: GSE71876
